Organism: Homo sapiens
Source: Enrichr library RNAseq Automatic GEO Signatures Human
Set type: genes differentially expressed between conditions of a GEO RNA-seq study

Up-regulated or higher (250):
CADM2, GKAP1, DDIT4, HRK, SPRY3, TMEM267, SLFN5, TENT5A, BEST1, YPEL1, SLC43A1, MYO1E, MGAT4A, RPS6KA2, JAG2, RFK, SLC17A7, SEMA4F, GADD45A, WNT9A, RIMS4, SLC13A3, STXBP1, GPT2, NFIL3,
PCDH19, OGA, VEGFA, AC240274.1, IARS1, BICDL1, LRIF1, ZNF404, ARHGAP26, QSOX1, TUFT1, GCC1, BMP8B, IGIP, TMEM50B, KCNK12, SOCS7, MYO1D, VAMP4, SRXN1, CTC-295J13.3, KCTD13, ZIC2, MTHFD2, NIBAN1,
LONRF2, ARHGEF2, PELI1, TRIB3, SNPH, STC2, PGPEP1, ABTB3, EIF5A2, SGTB, PAX5, SMIM14, ATP8A1, NHSL1, PRSS16, EFNB2, LAMP3, ZNF468, CNNM4, SESN3, CEBPB, MXD1, MSC, PSAT1, USP53,
SLC1A5, TCEA1, RP11-111F5.5, SERPINI1, PRRG1, TIGD2, RSPH3, CTD-2554C21.1, CYP1A1, SYN1, SLC7A1, RP11-443P15.2, PRNP, ABTB2, CACNA2D2, KLHDC7B, NPTXR, DDIT3, MOCOS, PCBP3, GCLC, INHBE, SLC1A4, RGMB, XPOT,
TRIM62, MKX, ALDH1L2, GABRD, CEBPG, CARS1, KDM1B, XBP1, CSN2, TLN2, ANKRD13C-DT, PCK2, LRIG1, FZD8, VWA5B2, SPINK13, LINC02693, LRRC10B, GOT1, ARMCX7P, KIAA0513, RASSF1, PXK, YARS1, ASNS,
SLC6A9, NBR2, ELOVL4, WARS1, TMED7-TICAM2, DMGDH, PAIP2B, SLC7A2, PTPDC1, TTC39B, SLC30A4, TMEM79, TDRKH, ULBP1, BMAL1, TUBE1, MMP15, CEBPA, SMPD3, SESN2, MGAM2, TRNP1, CHST2, TRIM9, CHST8,
SIDT2, ITGA3, NGFR, TIPARP, GDPD5, NHERF2, CSRNP2, GDE1, ZNF569, SIPA1L2, DLL4, PMAIP1, INKA2, AP3B2, FGFR1, DOP1B, SLC7A5, PAG1, RAB39B, STAM2, PREPL, MARS1, PODXL, AARD, GTPBP2,
CLIP1, FNBP1, HYOU1, FYN, TSLP, SGCG, GCA, RP11-166B2.1, HACD2, CHAC1, NUPR1, ARRDC3, RAB3IP, LMX1B, RP11-216L13.17, PCDH1, PRX, ZNF577, PDE4DIP, SLC7A11, PTP4A1, RPL23AP45, GARS1, ETV5, ZC3H6,
DNAAF3, PCDHAC1, GFPT2, CIDECP1, ADORA2A, WNK4, VGF, EXOSC6, KIF1A, ATP1A3, CBS, GDF15, SOWAHC, SFT2D3, TNFRSF10B, SNX19, GFOD1, CAPN5, NCEH1, PLEKHO2, IFRD1, VDR, IGFBP3, HAP1, SEMA3F,
TXNIP, NFE2L1, STK32C, RUBCN, TTC17, IRX2, NMT2, STIMATE, IQCN, SMOX, ALPK1, ZNF213, SERPINE2, CH507-9B2.4, ZNF252P, AJM1, BSN, VASN, CFAP263, BEX2, BAIAP3, KCNC3, CYP1B1, CCPG1, UNC13B

Down-regulated or lower (250):
NES, TGIF2, SOX4, CALB1, DTNA, PATJ, MAFB, SNCAIP, APOBEC3C, CD44, TUBB4A, CCN3, CPLX2, ADGRG1, ACP3, APCDD1, LRRC17, CYP21A2, SLC20A2, IGLON5, ECM2, CAPN1, CLN6, RGS5, RAD51AP1,
TUBA1C, ASB4, SLC44A4, PGM5, IGF1, PADI2, RBMS3, CIMIP2B, DDIT4L, KCNH2, KCNC2, ANXA2, PLAT, FSTL1, AKAP12, HAO1, SDC1, TINAGL1, IGSF9, ENPP3, OLFM2, DACT1, B4GALNT4, JPH2, EXOC3L4,
ADORA1, KRT80, DDR1, OBSL1, RASGRF1, PCDH18, GSTA2, CYP17A1, USH1C, ACTG1, CTSC, SP6, PXYLP1, ADRA2A, STRA6, LEMD3, HDGF, KCNJ5, TNS2, MAGED1, ITGA8, PDE5A, GJA1, PHLDB1, MEX3A,
LRRK2, NTNG2, CCDC80, FAR2, TGFBI, CCDC141, TSPAN18, CARD6, HMGCS1, SULT2A1, TMPO, KREMEN2, MAMSTR, CIART, ADGRG6, SLC25A13, CHN1, BRINP2, MGAT3, ATOH8, SPARCL1, PLEKHA4, ODAM, PKMYT1, GNG4,
IL1R2, DAPP1, CCL2, TUBB, LINGO1, DACH1, EPB41L4B, GLUL, GSE1, SLC22A11, PCDH20, IRX6, MYC, ENSAP2, TNFRSF19, NDRG4, KIF26B, FST, BAHCC1, GSTA1, L3MBTL3, GASK1B, SPTBN2, CA4, TRIP13,
HS3ST1, SRSF2, TNS3, CD36, IQGAP2, CUX2, ZNF703, WSCD2, SMARCA1, DAAM2, SLC19A1, GLIPR1, RIN2, KCNJ8, OAF, GNG2, TCIM, LAMA3, KCND2, SCARA3, ANGPTL1, MFAP2, CHD3, SLC26A7, CHGB,
TUBA1A, RBPMS, GPR22, TMEM132E, ABRACL, MEI4, KIRREL1, CPM, PDCD4, HNRNPA2B1, FBXW7, NTM, APOBEC3B, ANP32E, ZNF385A, CTSS, RARG, NPTX1, MRC2, SLC39A10, TAL1, FANCI, TNNI2, SIGLEC11, CDH9,
S1PR1, SGK1, ST6GAL1, CPA4, LMNB1, HEPH, FIBCD1, NSG1, SLC2A6, TCEA3, ENC1, LDB2, IGFBP5, MYO1C, KLHDC8A, FADS2, ZBTB2, CAMK1G, NFE2L3, LRFN1, PLP1, MLLT11, LGR5, HNRNPD, RPL23AP84,
ARHGEF40, FASN, ZEB2, SLC1A2, LRATD1, HSPB8, SLC7A8, ABLIM1, DNAJC15, MGLL, STAT6, NDP, KHDRBS1, TEAD2, KCND3, FABP3, IL7R, GREB1, IL32, NYNRIN, ACTA2, LIX1, ALDH1B1, MYO3B, PDE2A,
NREP, PI15, TFAP4, ZNF488, KLHL4, PDE11A, BUB1B, TSPAN11, KCNJ4, MSI1, FAM171A1, RPGRIP1L, MCAM, CLRN1, VCAM1, SLC15A2, ISM1, CKAP4, TMEM98, GABBR2, NFATC4, RRM2, RHOBTB1, TMTC4, DPP10

Gene list: Integrated Nicotinamide Adrenal Synthesis GSE161730 1
Study: GSE161730
